Organism: Homo sapiens
Source: Enrichr library LINCS L1000 Chem Pert
Set type: genes differentially expressed after treatment with a drug or compound
Resource: https://clue.io/

Up-regulated or higher (30):
- ACO2 (aconitase 2)
- ACTL7A (actin like 7A)
- ADCY2 (adenylate cyclase 2)
- ADH5 (alcohol dehydrogenase 5 (class III), chi polypeptide)
- APEH (acylaminoacyl-peptide hydrolase)
- ASRGL1 (asparaginase and isoaspartyl peptidase 1)
- BNC2 (basonuclin zinc finger protein 2)
- C2CD5 (C2 calcium dependent domain containing 5)
- CA5BP1 (carbonic anhydrase 5B pseudogene 1)
- CBLL1 (Cbl proto-oncogene like 1)
- CCKBR (cholecystokinin B receptor)
- CCL17 (C-C motif chemokine ligand 17)
- CDKN2A (cyclin dependent kinase inhibitor 2A)
- CYP2W1 (cytochrome P450 family 2 subfamily W member 1)
- DCAF10 (DDB1 and CUL4 associated factor 10)
- DLGAP4 (DLG associated protein 4)
- GPD2 (glycerol-3-phosphate dehydrogenase 2)
- GREM2 (gremlin 2, DAN family BMP antagonist)
- HHEX (hematopoietically expressed homeobox)
- JMJD7 (jumonji domain containing 7)
- PPIG (peptidylprolyl isomerase G)
- PPP1R14B (protein phosphatase 1 regulatory inhibitor subunit 14B)
- RBM23 (RNA binding motif protein 23)
- SLC27A3 (solute carrier family 27 member 3)
- SNCA (synuclein alpha)
- STK10 (serine/threonine kinase 10)
- TRIM13 (tripartite motif containing 13)
- ZNF821 (zinc finger protein 821)
- ZNF83 (zinc finger protein 83)
- ZNF862 (zinc finger protein 862)

Down-regulated or lower (22):
- DIMT1 (DIM1 rRNA methyltransferase and ribosome maturation factor)
- DDX27 (DEAD-box helicase 27)
- P2RY13 (purinergic receptor P2Y13)
- FEZ2 (fasciculation and elongation protein zeta 2)
- CSNK1A1 (casein kinase 1 alpha 1)
- DNAJC1 (DnaJ heat shock protein family (Hsp40) member C1)
- ITCH (itchy E3 ubiquitin protein ligase)
- CCDC33 (coiled-coil domain containing 33)
- SIRT3 (sirtuin 3)
- STMN1 (stathmin 1)
- DKC1 (dyskerin pseudouridine synthase 1)
- TFDP1 (transcription factor Dp-1)
- MOG (myelin oligodendrocyte glycoprotein)
- CD40 (CD40 molecule)
- EPAS1 (endothelial PAS domain protein 1)
- KBTBD2 (kelch repeat and BTB domain containing 2)
- DDX28 (DEAD-box helicase 28)
- GDPD5 (glycerophosphodiester phosphodiesterase domain containing 5)
- GFRA2 (GDNF family receptor alpha 2)
- EFCAB11 (EF-hand calcium binding domain 11)
- ARID3B (AT-rich interaction domain 3B)
- EIF2B3 (eukaryotic translation initiation factor 2B subunit gamma)

Gene set: CPC015 MCF7 24H-le 135-10.0
